Signature: FORSKOLIN
Species: Rattus norvegicus
Database: PTMsigDB
Category: sites that change under a treatment, curated by PhosphoSitePlus

Proteins with sites that go up (17):
- Aqp2 (aquaporin 2): S256 up; PMID 12897058, 18434387, 21148409, 23559583, 24700872
- Creb1 (cAMP responsive element binding protein 1): S133 up; PMID 1352885, 18086876, 7536740, 11445280, 17998937, 9687510 and 6 more
- Gabbr2 (gamma-aminobutyric acid type B receptor subunit 2): S892 up; PMID 14707142, 11976702
- Gria1 (glutamate ionotropic receptor AMPA type subunit 1): S863 up; PMID 15531103, 8663994, 9405465, 19942860
- Gria4 (glutamate ionotropic receptor AMPA type subunit 4): S862 up; PMID 10366608, 17233759
- Gsk3a (glycogen synthase kinase 3 alpha): S21 up; PMID 12421827, 11035810, 11978789
- Gsk3b (glycogen synthase kinase 3 beta): S9 up; PMID 12421827, 11978789, 11094086
- Hspb6 (heat shock protein family B (small) member 6): S16 up; PMID 15509660, 12663991
- Itpr1 (inositol 1,4,5-trisphosphate receptor, type 1): S1756 up; PMID 15308649, 16621795
- Mapk1 (mitogen activated protein kinase 1): T183 up; Y185 up; PMID 12163549, 10804193
- Mapk3 (mitogen activated protein kinase 3): T203 up; Y205 up; PMID 12163549, 10804193
- NP_062220: S486 up
- Ppp1r9b (protein phosphatase 1, regulatory subunit 9B): S177 up; S94 up; PMID 18367453, 12417592
- Q6LED0: S10 up
- Snap25 (synaptosome associated protein 25): T138 up; PMID 14766180, 12459461, 26721188
- Th (tyrosine hydroxylase): S40 up; PMID 1973163, 1672315, 10820208, 11677263, 11207812
- Thop1 (thimet oligopeptidase 1): S644 up; PMID 10969067, 15773901
